Organism: Rattus norvegicus
Source: Enrichr library DrugMatrix
Set type: genes differentially expressed in rat or human cells and tissues after a compound
Resource: https://ntp.niehs.nih.gov/drugmatrix/

Up-regulated or higher (285):
Aadat, Abcb6, Abcc2, Abcc4, Acaa1b, Acox1, Adh1c, Adora3, Agpat1, Aifm1, Ak3, Akr1b15, Akr7a3, Amfr, Anp32a, Anxa5, Apoe, Araf, Arid2, Arrdc1, Asic3, Atp5mc3, Baat, Bach1, Banf1,
Bpnt1, Btbd2, Btf3, C17h6orf62-ps1, C1qbp, Capn15, Cbx6, Ccng1, Cdv3l1, Chd4, Chst10, Clcn1, Clcnka, Cltc, Cnpy3, Coa5, Col4a5, Copa, Cpt1a, Crat, Cryab, Ctdsp1, Cxxc5, Cyp1b1, Cyp2e1,
Cyp4a8, Cyp4b1, Dab2ip, Dapk1, Dazap1, Dcn, Dock8, Eef1b2, Eif3h, Eif4a1, Ep300, Epcam, Ephx1, Eps8, Esd, Fam111a, Fat1, Fbxw5, Folr1, Fth1, Furin, Fxyd2, G0s2, G6pc1, G6pd,
Gabarap, Galnt11, Gars1, Gclc, Gclm, Ghdc, Glb1, Gldc, Glod5, Glul, Glyatl2, Glyr1, Gnb1, Golga4, Gpx2, Gsr, Gstm1, Gsta3, Gstp1, Gstt3, Hand1, Havcr1, Hcfc1r1, Hectd1, Hipk1, Hipk2,
Hk1, Hmga2, Hmox1, Hnrnpk, Hnrnpm, Hpn, Hspa5, Hspa8, Iars1, Id3, Inhbe, Ip6k1, Isyna1, Itpa, Ivns1abp, Jade1, Kansl3, Kcna2, Kcnt1, Kdelr1, Kgd4, Kmt2b, Kti12, Larp4b, Ldha,
Ldhb, LOC100125365, LOC685548, Mag, Manf, Marchf6, Mat2b, Mbd3, Mcrip2, Med1, Mgat3, Mgst1, Mif, Mims1, Mllt6, Mpp1, Mrps18b, Mrps5, Myh9, Nap1l1, Ndufa3, Ndufs2, Nedd4, Nfe2l2, Nfib,
Nipsnap1, Nisch, Nlgn2, Nme2, Npm1, Nptxr, Nqo1, Nr0b2, Nr1h2, Nr2f2, Nudt4, Nup214, Oplah, P4hb, Pabir1, Pah, Pbld1, Pck1, Pcmtd2, Pcsk7, Pecr, Perp, Pip5k1c, Plcg1, Plec,
Plin3, Plpp2, Pnpla2, Popdc2, Ppif, Ppp2r1b, Prdx1, Prelid1, Prodh1, Prpf6, Prpsap2, Prr14l, Prss8, Psma4, Psmd2, Psmd3, Ptgr1, Ptpn13, Pts, Rad23b, Rai14, Rbbp7, Rbpms2, Rere, RGD1561181,
RGD1564906, Rhoa, Rpl10a, Rpl12, Rpl23, Rpl29, Rpl32, Rpl39, Rpl6, Rps10, Rps11, Rps15, Rps17, Rps19, Rps3a, Rps8, Sars1, Sat2, Sdhb, Sdhd, Sec31a, Selenbp1, Selenop, Septin4, Sert1,
Sf3b2, Sgta, Sh3tc2, Shank3, Shmt2, Slc13a2, Slc22a12, Slc22a18, Slc25a3, Slc27a2, Slc2a2, Slc48a1, Slc6a18, Slc6a8, Slpi, Smad5, Smpd1, Snn, Son, Spp1, Sptbn1, Srm, Srrm2, Stradb, Sulf2,
Sult1a1, Tacr1, Taldo1, Tceal9, Tcp1, Tln1, Tmem205, Tmem50b, Tnfsf12, Tns1, Tpt1, Trak2, Trim28, Ttyh3, Tubb4b, Ubqln4, Ubr4, Ugdh, UGT1A6, Ugt2b7, Uso1, Usp5, Usp7, Vegfa, Vipr1,
Vps51, Wbp2, Wdr83os, Wfdc2, Wsb2, Wwc2, Ythdf3, Zc3h7b, Zmynd8

Down-regulated or lower (315):
Abhd17c, Acaa2, Acad8, Acadm, Acat1, Ackr3, Acsl3, Acsm2, Acss2, Acta2, Actr10, Acy1, Adi1, Auh, Agtrap, Ahcy, Alad, Alas2, Anapc5, Ankrd13c, Anpep, Anxa1, Apcs, Arl2bp, Armc10,
Arpin, Aspa, Atp1b1, Atp5f1a, Atp5f1c, Atp5f1d, Atp5mc1, Atp5mc2, Atp5pb, Atp5po, Atp6ap2, Atp6v0b, Atp6v1a, Atrnl1, Bckdhb, Bckdk, Bkgd, Bmal1, Bnip3l, Bri3, Btbd1, Btg2, C10h5orf15, C20h6orf136, C5h1orf210,
Cacybp, Calb1, Calm2, Calml4, Ccn2, Ccni, Cd74, Cdc42, Cdc50a, Cdh1, Cdo1, Cela1, Ces1c, Cggbp1, Chpt1, Cib1, Cisd1, Clns1a, Clp1, Cltrn, Cmbl, Cndp1, Col6a3, Commd8, Comt,
Coprs, Cops2, Cotl1, Cox19, Cox5a, Cpq, Crym, Cryz, Csad, Cx3cl1, Cxcl12, Cycs, Dcxr, Ddc, Defb1, Degs1, Depp1, Derl1, Dhtkd1, Dio1, Dmgdh, Dnpep, Dpp4, Dpp7, Dpys,
Dram2, Dstn, Dus1l, Dusp7, Echdc2, Echs1, Egf, Ehd1, Eif5, Eln, Enpep, Espn, Etf1, Ethe1, Fads1, Fahd2a, Fam120a, Fbln5, Fbp1, Fhl1, Flna, Fmc1, Fmo1, Fmo3, Fos,
Gadd45a, Gal, Gamt, Gatm, Gbe1, Gc, Gfm1, Ggh, Gng13, Gnptg, Gpm6a, Gpx3, Gsta2, Gucy1b2, H1f0, Haao, Hadh, Hao2, Hibadh, HIST1H4B, Hnmt, Hoga1, Hsbp1, Hspe1, Htra1,
Iah1, Ibsp, Igfbp3, Igfbp5, Inmt, Inpp5f, Irf2bpl, Ivd, Klc1, Klk1b3, Krt7, Lactb2, Lamp1, Lgalsl, Lhpp, LOC100910973, LOC103690178, LOC302085, LOC494529, LOC690109, Lrp2, Lrpap1, Ltap1, Ltbp4, Lypla1,
Mccc1, Mdh1, Me1, Mpc1, Mrfap1, Mrpl16, Mrpl28, Mrpl42, Mrpl53, Mrps35, Mrps7, Msmo1, Msrb1, Mtarc2, Mxd4, Nat8f3, Ncbp1, Ndfip1, Ndrg1, Ndufa10l1, Ndufa5, Ndufb8, Nedd8, Nek7, Nit2,
Nnt, Nop58, Nrep, Nt5e, Odc1, Osgin1, Park7, Pcbp1, Pcca, Pccb, Pcolce, Pdia3, Pfdn5, Pgam1, Pgcka1, Pgk1, Phpt1, Pitpnb, Pklr, Plac8, Plekha1, Plekhb2, Pllp, Plpp3, Pmpca,
Pnrc1, Prdx2, Proc, Prodh2, Prph, Prr13, Psat1, Psma5, Psph, PTHR1, Purb, Pxmp2, Pyroxd2, Rab11a, Rab17, Rab29, Raly, Ranbp1, Rbp1, RGD1565157, RGD1565889, Rheb, Rida, Rin2, Rnf7,
RT1-Da, S100a4, Samm50, Scnm1, Scp2, Selenof, Selenoh, Serf2, Serp1, Sfrp2, Skap2, Slc16a1, Slc22a1, Slc22a2, Slc25a30, Slc25a4, Slc37a4, Slc38a2, Slc39a8, Slc3a1, Slc7a12, Slco1a1, Slco1a8, Smagp, Smim7,
Snrpb, Snw1, Snx5, Snx6, Sod1, Sod2, Sparc, Spp2, Sub1, Tagln, Tagln2, Tbca, Tff3, Tgm2, Tmem183a, Tmem222, Tmem252, Tmem256, Tnc, Tpm2, Tpm4, Trappc2, Trim35, Tsc22d1, Tsc22d3,
Tyrobp, Uap1l1, Ube2b, Ubl3, Umod, Upb1, Uqcrc2, Urod, Use1, Vdac2, Xylb, Ybx3, Zdhhc16, Zfp36, Zfp36l1

Gene list: 123-Trichloropropane-108 mg/kg in CMC-Rat-Kidney-3d
